CPC006 U937 6H-chaetocin-0.08
Homo sapiens, Enrichr library LINCS L1000 Chem Pert

Set type: genes differentially expressed after treatment with a drug or compound
Resource: https://clue.io/

Up-regulated or higher (151):
PTK2B ESR1 SZRD1 BSPRY ATAD2 C1orf116 DPM2 RMC1 FOXG1 OXA1L COL11A2 CYLD ANKRD26 CLOCK C6orf62 TP53BP1 RARB EP300 AGO2 FABP5 DUSP22 OXSM AMPD1 COPS7A ATP11B
NUS1P3 CHML CBFA2T2 CACNB2 EI24 HSPH1 DUSP6 AMIGO2 BUB1 ACO2 PHGDH DDX19A HUNK FMO5 ANO10 MTHFD2 APOC4 HDAC2 DYRK2 AMZ2 BABAM2 HHLA1 PRAF2 WASHC3 IGHM
P4HA2 ASRGL1 UFM1 ANKRD2 SMC1A GNPDA1 FKBP1A GNAS GFI1B CCNC ATF4 DENND2D ARFRP1 AKAP9 ZNHIT2 CD81 GOLGB1 RETREG2 ZNF783 CLEC16A DNTTIP2 GABBR1 EPS8 ZWINT TAF4
GADD45A DRAP1 CYP3A43 FUT1 CCDC81 ALX3 CILP CCL19 ZNF586 AURKA CCND2 CCDC6 OXCT1 INKA2 ACTB FAM234B ABR C2orf68 MRPS16 CCZ1 DTL ANKRD12 ODR4 EFR3B CRYZ
DICER1 KLHL22 EIF4G1 ACTR8 ZXDB NREP ACOT13 ANKRD49 RECK EPS8L1 GRM4 KLHL21 FGA CELA2B CFLAR EIF4B CAPRIN1 DDX18 TBC1D31 CLN3 ZNF862 CINP MYL9 DNAJC9 CFH
PMP22 MELK EHMT1 FOXC2 CCL5 CLCN4 ADCYAP1 ERAP1 MAPRE3 CASKIN2 CYBB LOC145678 ANKRA2 AQP4 FAM107A ZXDC CRBN HSP90B1 CCR3 KIAA0753 ADD3 ADCY1 FAM131B BHMT2 NR2F6
BAZ2A

Down-regulated or lower (112):
ABCE1, ABHD2, ACSBG1, ADAMTS8, AKR1B1, ALG6, AP2S1, ARHGAP32, ASAP3, ASIC2, ASMT, ATG9A, ATP2B1, ATP8B2, BICD2, BLTP2, CAD, CALB1, CAST, CBX8, CD40, CDH3, CENPS, CEP72, CLEC7A,
CRTAP, CYP51A1, DDR1, DPP6, DPT, DTNB, DTX2, EDA2R, EFCAB14, EIF5A, ERC2, ETF1, FAM50A, FHL2, FKBP4, FXYD7, GABRE, H2AZ2, HAND2, HGFAC, HNRNPAB, HS6ST1, HTR3A, HYAL4, ICOS,
IER3, IER3IP1, IFT122, IFT20, IFT74, IL22RA1, INO80B, JADE2, KIAA0509, KIF22, KIF23, LDB3, LEPR, LILRB3, MOG, NIPSNAP1, NPEPL1, NQO2, NRAS, NUBP2, NUP42, P2RY13, PDE4DIP, PDK3, PKLR,
PLSCR2, PLXDC1, PLXNA1, PPFIBP2, PPP1R14B, PTPRK, PYCR3, RADX, REEP4, RFPL2, RFX1, RGS5, RNMT, RPA1, RPL18, RREB1, SEC63, SIKE1, SLC22A1, SLC29A1, SLC3A2, SMNDC1, SMYD3, SPEN, SSTR3,
ST8SIA3, TALDO1, TANC2, TCF12, TMEM97, TNFRSF25, TRMT13, URI1, WNT7A, WSB2, XBP1, ZSCAN12
